# PDGFB

Organism: Homo sapiens
Source: CM4AI KOLF21J CRISPRi Gene Perturbation Atlas, Harmonizome

Up-regulated genes (243):
PLEKHD1 OR8A1 SEC22C REXO4 KDM5B RASAL3 LCN1 PLGLB2 POF1B CACNG2 RHCG EEA1 SHISA3 SLC25A13 TRIM31 LRRTM1 THEMIS RAD21L1 POU4F1 RTN4RL1 CLEC12A NXPH4 LAIR1 GTSE1 STOML3
SHOX2 UNC13C PRPH VSIG10L2 VBP1 ITGB7 QRFP SCNN1D SERPINB3 PLBD2 NCK1 BHLHE40 VAX2 DKK2 SSTR5 C2CD4D OR56B4 TGFBR1 TACSTD2 PIEZO2 CNTNAP4 TMPRSS11E DBH ARHGAP36 UBA2
FMO3 TLE6 TTLL8 PAOX HTR3E AOAH CITED1 HBQ1 C20orf144 C1orf232 H3C14 DNAI1 IRX3 KLF16 GPR26 MUSK ABCA13 TEKT2 EBF2 AP4S1 LBHD2 CHCT1 CCDC62 ANXA2R ZPLD1
OR52A5 GHDC SPDYE11 ZNF843 SLC6A3 UQCC6 GLDN PNMA5 NT5M PTH CSTL1 MRPL53 FBXO41 CDHR4 ALG10B GHRHR FBXO45 RNASE9 ZC2HC1B OPRL1 C11orf86 DPP9 FGF16 SH2D6 NUP54
FADS6 LRRC10B BEST3 CTNND1 GLT6D1 LMX1B DEFB131B ZDHHC11B C11orf91 HKDC1 ZNF92 NPTXR SLC4A2 SYCP2 CFHR3 PLCD4 CCNA1 ALLC RTP3 SAXO4 MEF2B GCM2 KCNC2 SMAD4 SLC35A4
ENPP6 CRB1 LRRC63 REN TPX2 TRAF3IP3 POSTN SHE SLC5A2 GPN3 PARP3 TMEM171 MTMR11 HCRTR1 CAMK2A SON CRYBB3 ZNF8 SSRP1 GPRASP3 LOXL4 IL21R DDX53 PCDHB10 ACSBG2
GRAMD1A HLX IPO4 OXSR1 TNFSF15 LPO CCDC9B GNMT TIGD5 FOXN4 DGCR6 FAM194C ZXDC CTF1 TP63 FKBP3 SPHKAP BRD9 H2BC11 PPL ABTB1 SPMIP10 LRRC19 SAPCD1 GDF7
RAG1 ARMC12 MS4A7 GET4 ABCB11 CARD9 CLEC17A PALD1 IL36G NGB DCLK3 GJD2 SIX1 GYS2 CKAP5 CFAP65 DRD3 KASH5 SPACA9 NFILZ YIPF7 SPATA31G1 ZIC2 BGN ISM2
RGPD4 SLC46A3 DUSP9 ABCD2 OLFM3 ZNF395 PCDHGA2 MYMX TLL2 SMPDL3A GOLGA6L4 ZNF646 GMFG PRDM7 CYP2E1 PNMA8C CDH17 BRINP3 GSG1 MORN5 HSPB6 IGF2R RASSF10 CLPX CHRNB4
TXNDC15 DUOXA1 CYP2A6 ARL14EPL CA7 MAGED4 CCL5 TMEM212 TH FAM135B FRZB TBC1D28 SLC2A7 LRCH1 ECT2 SPDEF XPNPEP2 PFKFB4
